Organism: Homo sapiens
Source: BioGRID ORCS
Library: Bassik Human CRISPR Knockout Library (CRISPRn, knockout, Cas9)
Format: Pool, phenotype screen
Genes scored: 20502
Analysis: CasTLE
Hit criterion: Score.1 (CasTLE Score) > 22.6
Study: Haney MS (2018), PMID 30397336

Hits (84):
- NHLRC2 (NHL repeat containing 2): CasTLE Score 320
- NCKAP1L (NCK associated protein 1 like): CasTLE Score 258
- ABI1 (abl interactor 1): CasTLE Score 211
- DOCK2 (dedicator of cytokinesis 2): CasTLE Score 130
- CD93 (CD93 molecule): CasTLE Score 113
- CYFIP1 (cytoplasmic FMR1 interacting protein 1): CasTLE Score 107
- LCMT1 (leucine carboxyl methyltransferase 1): CasTLE Score 96.4
- ACTR2 (actin related protein 2): CasTLE Score 92
- BRK1 (BRICK1 subunit of SCAR/WAVE actin nucleating complex): CasTLE Score 88.5
- STUB1 (STIP1 homology and U-box containing protein 1): CasTLE Score 88.3
- ARPC2 (actin related protein 2/3 complex subunit 2): CasTLE Score 87
- RP11-45M22.4: CasTLE Score 79.7
- TM2D2 (TM2 domain containing 2): CasTLE Score 73.5
- PPME1 (protein phosphatase methylesterase 1): CasTLE Score 73.1
- WASF2 (WASP family member 2): CasTLE Score 66.8
- LAMTOR4 (late endosomal/lysosomal adaptor, MAPK and MTOR activator 4): CasTLE Score 66
- ARPC3 (actin related protein 2/3 complex subunit 3): CasTLE Score 60.6
- ACTR3 (actin related protein 3): CasTLE Score 60.3
- CCNC (cyclin C): CasTLE Score 57.6
- ARF1 (ARF GTPase 1): CasTLE Score 56.9
- PPP2R1A (protein phosphatase 2 scaffold subunit Aalpha): CasTLE Score 53.4
- DET1 (DET1 partner of COP1 E3 ubiquitin ligase): CasTLE Score 53.1
- TM2D3 (TM2 domain containing 3): CasTLE Score 51.7
- ARPC4-TTLL3 (ARPC4-TTLL3 readthrough): CasTLE Score 50.1
- LAMTOR2 (late endosomal/lysosomal adaptor, MAPK and MTOR activator 2): CasTLE Score 49.3
- WDR81 (WD repeat domain 81): CasTLE Score 47.8
- SASH3 (SAM and SH3 domain containing 3): CasTLE Score 46.4
- FNIP2 (folliculin interacting protein 2): CasTLE Score 42.6
- TM2D1 (TM2 domain containing 1): CasTLE Score 42
- ACTB (actin beta): CasTLE Score 41.9
- SAP130 (Sin3A associated protein 130): CasTLE Score 39.9
- RRAGA (Ras related GTP binding A): CasTLE Score 37.6
- ZNF217 (zinc finger protein 217): CasTLE Score 37.5
- RAC1 (Rac family small GTPase 1): CasTLE Score 37.3
- TRIB1 (tribbles pseudokinase 1): CasTLE Score 35.6
- SUPT20H (SPT20 homolog, SAGA complex component): CasTLE Score 35.4
- NPRL2 (NPR2 like, GATOR1 complex subunit): CasTLE Score 34.1
- MYBL2 (MYB proto-oncogene like 2): CasTLE Score 32.9
- ANAPC7 (anaphase promoting complex subunit 7): CasTLE Score 32.5
- TMEM165 (transmembrane protein 165): CasTLE Score 32
- PPP6R1 (protein phosphatase 6 regulatory subunit 1): CasTLE Score 30.3
- ARPC4 (actin related protein 2/3 complex subunit 4): CasTLE Score 29.8
- NIPBL (NIPBL cohesin loading factor): CasTLE Score 29.6
- PLEKHO2 (pleckstrin homology domain containing O2): CasTLE Score 29.2
- TMEM208 (transmembrane protein 208): CasTLE Score 29.2
- CYRIB (CYFIP related Rac1 interactor B): CasTLE Score 29.1
- SPTLC1 (serine palmitoyltransferase long chain base subunit 1): CasTLE Score 29.1
- LAMTOR3 (late endosomal/lysosomal adaptor, MAPK and MTOR activator 3): CasTLE Score 28.7
- JKAMP (JNK1/MAPK8 associated membrane protein): CasTLE Score 28.5
- CERS2 (ceramide synthase 2): CasTLE Score 28.5
- COMMD6 (COMM domain containing 6): CasTLE Score 28.5
- TMEM217 (transmembrane protein 217): CasTLE Score 28.2
- MYO9B (myosin IXB): CasTLE Score 27.9
- ARPP19 (cAMP regulated phosphoprotein 19): CasTLE Score 27.5
- GNE (glucosamine (UDP-N-acetyl)-2-epimerase/N-acetylmannosamine kinase): CasTLE Score 27.5
- PCNX1 (pecanex 1): CasTLE Score 27
- MRPL37 (mitochondrial ribosomal protein L37): CasTLE Score 26.9
- PRKCD (protein kinase C delta): CasTLE Score 26.9
- TIMMDC1 (translocase of inner mitochondrial membrane domain containing 1): CasTLE Score 26.7
- SPTSSA (serine palmitoyltransferase small subunit A): CasTLE Score 26.6
- NARS2 (asparaginyl-tRNA synthetase 2, mitochondrial): CasTLE Score 26.6
- CSNK1A1 (casein kinase 1 alpha 1): CasTLE Score 26.3
- BASP1 (brain abundant membrane attached signal protein 1): CasTLE Score 26.2
- HOXD13 (homeobox D13): CasTLE Score 26.1
- ARF6 (ARF GTPase 6): CasTLE Score 25.8
- SEC16A (SEC16 homolog A, endoplasmic reticulum export factor): CasTLE Score 25.7
- NANS (N-acetylneuraminate synthase): CasTLE Score 25.6
- CAPN9 (calpain 9): CasTLE Score 25.5
- COX20 (cytochrome c oxidase assembly factor COX20): CasTLE Score 25.4
- NGLY1 (N-glycanase 1): CasTLE Score 24.6
- MESD (mesoderm development LRP chaperone): CasTLE Score 24.5
- UBE2A (ubiquitin conjugating enzyme E2 A): CasTLE Score 24.5
- CDK2 (cyclin dependent kinase 2): CasTLE Score 24.4
- MICOS13 (mitochondrial contact site and cristae organizing system subunit 13): CasTLE Score 24.3
- UBE2D3 (ubiquitin conjugating enzyme E2 D3): CasTLE Score 24
- ETV6 (ETS variant transcription factor 6): CasTLE Score 23.7
- CCER1 (coiled-coil glutamate rich protein 1): CasTLE Score 23.5
- PIGS (phosphatidylinositol glycan anchor biosynthesis class S): CasTLE Score 23.5
- NFE2L2 (NFE2 like bZIP transcription factor 2): CasTLE Score 23.3
- C1GALT1C1 (C1GALT1 specific chaperone 1): CasTLE Score 23.3
- CHMP5 (charged multivesicular body protein 5): CasTLE Score 23.3
- HORMAD2 (HORMA domain containing 2): CasTLE Score 23.2
- NAA38 (N-alpha-acetyltransferase 38, NatC auxiliary subunit): CasTLE Score 23.1
- RNF141 (ring finger protein 141): CasTLE Score 22.7

Screen: Phagocytosis genes in U-937
Authors exposed cells to 1.3 um diameter superparamagnetic beads then used magnetic selection and sequencing to identify cells where particle uptake (phagocytosis) was affected.|gRNAs with positive combo effects are enriched in the magnetically bound fraction and represent genes that are necessary for efficient phagocytosis, gRNAs with a negative CASTLE effect are  are depleted in the magnetically bound fraction and represent genes that inhibit  phagocytosis
Cells: U-937 (Lymphoma Cell Line)
Setup: Timecourse, 5 Days
Phenotype: phagocytosis
